Perturb_15223_KD_FOXC1_SRP276213
Homo sapiens, Harmonizome dataset PerturbAtlas Signatures of Differentially Expressed Genes for Gene Perturbations

KD perturbation targeting FOXC1 in primary limbal stem cells cell (Study accession: SRP276213) (PerturbAtlas)

Set type: gene perturbation
Association: gene-gene perturbation associations by differential expression of gene A following perturbation of gene B
Measurement: gene expression by RNA-seq

Increased expression (100):
- NLRP10 (NLR family pyrin domain containing 10)
- MAP2 (microtubule associated protein 2)
- CXCL14 (C-X-C motif chemokine ligand 14)
- RGS2 (regulator of G protein signaling 2)
- MMP10 (matrix metallopeptidase 10)
- LAYN (layilin)
- NRARP (NOTCH regulated ankyrin repeat protein)
- F2RL1 (F2R like trypsin receptor 1)
- GJB6 (gap junction protein beta 6)
- SPINK5 (serine peptidase inhibitor Kazal type 5)
- CRCT1 (cysteine rich C-terminal 1)
- KRTDAP (keratinocyte differentiation associated protein)
- A2ML1 (alpha-2-macroglobulin like 1)
- LRAT (lecithin retinol acyltransferase)
- ULBP2 (UL16 binding protein 2)
- CWH43 (cell wall biogenesis 43 C-terminal homolog)
- CYP1B1 (cytochrome P450 family 1 subfamily B member 1)
- EGF (epidermal growth factor)
- VGLL3 (vestigial like family member 3)
- WFDC5 (WAP four-disulfide core domain 5)
- DUSP16 (dual specificity phosphatase 16)
- PKP1 (plakophilin 1)
- SEMA5B (semaphorin 5B)
- SACK1C (scaffolding CK1 anchoring protein C)
- IGFL2 (IGF like family member 2)
- IL24 (interleukin 24)
- TMPRSS11F (transmembrane serine protease 11F)
- SLC6A15 (solute carrier family 6 member 15)
- SBSN (suprabasin)
- S100A2 (S100 calcium binding protein A2)
- LYPD3 (LY6/PLAUR domain containing 3)
- KRT17 (keratin 17)
- CALB1 (calbindin 1)
- PI3 (peptidase inhibitor 3)
- KRT6A (keratin 6A)
- DAPL1 (death associated protein like 1)
- LIPG (lipase G, endothelial type)
- ZFPM2 (zinc finger protein, FOG family member 2)
- SPINK6 (serine peptidase inhibitor Kazal type 6)
- SPRR2E (small proline rich protein 2E)
- SERPINB2 (serpin family B member 2)
- CSTA (cystatin A)
- TMEM154 (transmembrane protein 154)
- DENND2C (DENN domain containing 2C)
- VSIG10L (V-set and immunoglobulin domain containing 10 like)
- B4GALNT3 (beta-1,4-N-acetyl-galactosaminyltransferase 3)
- MYO16 (myosin XVI)
- MMP1 (matrix metallopeptidase 1)
- KRT6B (keratin 6B)
- TIPE3 (TNF alpha induced protein 8 like 3)
- MUC15 (mucin 15, cell surface associated)
- LYPD5 (LY6/PLAUR domain containing 5)
- SPRR2G (small proline rich protein 2G)
- DSG1 (desmoglein 1)
- SERPINE1 (serpin family E member 1)
- CLIP1 (CAP-Gly domain containing linker protein 1)
- RAET1E (retinoic acid early transcript 1E)
- ALDH3B2 (aldehyde dehydrogenase 3 family member B2)
- GSDMA (gasdermin A)
- CRABP2 (cellular retinoic acid binding protein 2)
- COL1A1 (collagen type I alpha 1 chain)
- ADAMTS15 (ADAM metallopeptidase with thrombospondin type 1 motif 15)
- CDHR1 (cadherin related family member 1)
- ENDOD1 (endonuclease domain containing 1)
- METRNL (meteorin like, glial cell differentiation regulator)
- CLMN (calmin)
- THBD (thrombomodulin)
- RAB7B (RAB7B, member RAS oncogene family)
- CALB2 (calbindin 2)
- GPAT3 (glycerol-3-phosphate acyltransferase 3)
- TMEM86A (transmembrane protein 86A)
- FKBP5 (FKBP prolyl isomerase 5)
- BBOX1 (gamma-butyrobetaine hydroxylase 1)
- SEMA3C (semaphorin 3C)
- FSTL3 (follistatin like 3)
- DSP (desmoplakin)
- NGEF (neuronal guanine nucleotide exchange factor)
- ANO1 (anoctamin 1)
- PRNP (prion protein (Kanno blood group))
- NFATC2 (nuclear factor of activated T cells 2)
- SACK1B (scaffolding CK1 anchoring protein B)
- PKIB (cAMP-dependent protein kinase inhibitor beta)
- SLC37A2 (solute carrier family 37 member 2)
- PNLIPRP3 (pancreatic lipase related protein 3)
- COL5A3 (collagen type V alpha 3 chain)
- ANKRD22 (ankyrin repeat domain 22)
- CSRP2 (cysteine and glycine rich protein 2)
- CSTB (cystatin B)
- CLMP (CXADR like cell adhesion molecule)
- EPHB3 (EPH receptor B3)
- ATP12A (ATPase H+/K+ transporting non-gastric alpha2 subunit)
- FOXQ1 (forkhead box Q1)
- TNFRSF19 (TNF receptor superfamily member 19)
- PDP2 (pyruvate dehydrogenase phosphatase catalytic subunit 2)
- SPRR1A (small proline rich protein 1A)
- DUOXA1 (dual oxidase maturation factor 1)
- WNT7B (Wnt family member 7B)
- LIPK (lipase family member K)
- WFDC12 (WAP four-disulfide core domain 12)
- SLC13A5 (solute carrier family 13 member 5)

Decreased expression (100):
- DIO2 (iodothyronine deiodinase 2)
- ERICH5 (glutamate rich 5)
- FMO1 (flavin containing dimethylaniline monoxygenase 1)
- EPB41L1 (erythrocyte membrane protein band 4.1 like 1)
- G3BP2 (G3BP stress granule assembly factor 2)
- GPRC5B (G protein-coupled receptor class C group 5 member B)
- STC1 (stanniocalcin 1)
- ST6GALNAC1 (ST6 N-acetylgalactosaminide alpha-2,6-sialyltransferase 1)
- MKNK2 (MAPK interacting serine/threonine kinase 2)
- FOXC1 (forkhead box C1)
- KRT3 (keratin 3)
- SMAD6 (SMAD family member 6)
- SLC1A1 (solute carrier family 1 member 1)
- CAPN5 (calpain 5)
- RDH10 (retinol dehydrogenase 10)
- AP3B2 (adaptor related protein complex 3 subunit beta 2)
- TENT5A (terminal nucleotidyltransferase 5A)
- KIT (KIT proto-oncogene, receptor tyrosine kinase)
- FER1L6 (fer-1 like family member 6)
- PIK3R3 (phosphoinositide-3-kinase regulatory subunit 3)
- PPBP (pro-platelet basic protein)
- CASKIN1 (CASK interacting protein 1)
- NCKAP5L (NCK associated protein 5 like)
- LYPD2 (LY6/PLAUR domain containing 2)
- DMRTA2 (DMRT like family A2)
- SERPINB11 (serpin family B member 11)
- APOL2 (apolipoprotein L2)
- SYTL5 (synaptotagmin like 5)
- ZFHX2 (zinc finger homeobox 2)
- LAMB4 (laminin subunit beta 4)
- PPP1R3C (protein phosphatase 1 regulatory subunit 3C)
- CAPN13 (calpain 13)
- ENTREP3 (endosomal transmembrane epsin interactor 3)
- CROT (carnitine O-octanoyltransferase)
- TNS3 (tensin 3)
- GDF15 (growth differentiation factor 15)
- MAP1A (microtubule associated protein 1A)
- PTPRJ (protein tyrosine phosphatase receptor type J)
- PRKAA2 (protein kinase AMP-activated catalytic subunit alpha 2)
- MAP6 (microtubule associated protein 6)
- TMPRSS2 (transmembrane serine protease 2)
- RAB15 (RAB15, member RAS oncogene family)
- CAVIN2 (caveolae associated protein 2)
- ECHDC1 (ethylmalonyl-CoA decarboxylase 1)
- HSPA1A (heat shock protein family A (Hsp70) member 1A)
- DPYSL4 (dihydropyrimidinase like 4)
- ATOSA (atos homolog A)
- PARP10 (poly(ADP-ribose) polymerase family member 10)
- LRCH4 (leucine rich repeats and calponin homology domain containing 4)
- TRIM14 (tripartite motif containing 14)
- COA6 (cytochrome c oxidase assembly factor 6)
- FNIP2 (folliculin interacting protein 2)
- ZNF503 (zinc finger protein 503)
- INSR (insulin receptor)
- PLIN2 (perilipin 2)
- FBXO41 (F-box protein 41)
- CERK (ceramide kinase)
- EMX2 (empty spiracles homeobox 2)
- B3GNT7 (UDP-GlcNAc:betaGal beta-1,3-N-acetylglucosaminyltransferase 7)
- ZNF213 (zinc finger protein 213)
- OTX1 (orthodenticle homeobox 1)
- SULT4A1 (sulfotransferase family 4A member 1)
- RMND5A (required for meiotic nuclear division 5 homolog A)
- CLDN11 (claudin 11)
- KIAA1549 (KIAA1549)
- B3GALT5 (beta-1,3-galactosyltransferase 5)
- DTX4 (deltex E3 ubiquitin ligase 4)
- GRAMD1B (GRAM domain containing 1B)
- TSPAN13 (tetraspanin 13)
- JAGN1 (jagunal vesicle mediated transporter 1)
- CLU (clusterin)
- MYLIP (myosin regulatory light chain interacting protein)
- EPOP (elongin BC and polycomb repressive complex 2 associated protein)
- SYDE1 (synapse defective Rho GTPase activating protein 1)
- SLC60A1 (solute carrier family 60 member 1)
- C19orf12 (chromosome 19 open reading frame 12)
- SP140 (SP140 nuclear body protein)
- UTRN (utrophin)
- TNFRSF10C (TNF receptor superfamily member 10c)
- GLUL (glutamate-ammonia ligase)
- TTC28 (tetratricopeptide repeat domain 28)
- TINAGL1 (tubulointerstitial nephritis antigen like 1)
- BAG2 (BAG cochaperone 2)
- SLC26A4 (solute carrier family 26 member 4)
- KCNE3 (potassium voltage-gated channel subfamily E regulatory subunit 3)
- CCND2 (cyclin D2)
- APOL1 (apolipoprotein L1)
- PAX6 (paired box 6)
- CAPNS1 (calpain small subunit 1)
- DOK3 (docking protein 3)
- FAM174B (family with sequence similarity 174 member B)
- ACP2 (acid phosphatase 2, lysosomal)
- PFKFB4 (6-phosphofructo-2-kinase/fructose-2,6-biphosphatase 4)
- CP (ceruloplasmin)
- CHST12 (carbohydrate sulfotransferase 12)
- MERTK (MER proto-oncogene, tyrosine kinase)
- KMO (kynurenine 3-monooxygenase)
- TMC5 (transmembrane channel like 5)
- DEPTOR (DEP domain containing MTOR interacting protein)
- LTBP2 (latent transforming growth factor beta binding protein 2)
